Set: LRRC4
Species: Homo sapiens
Database: Harmonizome dataset CM4AI KOLF21J CRISPRi Gene Perturbation Atlas
Description: leucine rich repeat containing 4. This gene is significantly downregulated in primary brain tumors. The exact function of the protein encoded by this gene is unknown. [provided by RefSeq, Jul 2008] (NCBI Entrez Gene Database, 64101)
Set type: gene perturbation
Association: gene-gene perturbation associations by differential expression of gene A following perturbation of gene B
Measurement: gene expression by RNA-seq

Increased expression (235):
FAM3D, EPPIN, PKP1, MYBPC3, SLC25A45, NME5, OR2AG1, GJB1, RCSD1, PAX9, PAX6, ZEB2, GNLY, SCARA5, NRN1, MCF2L, HLF, SPOCK2, DNAJC5G, USP26, SLC26A1, CTRL, IGFL3, HSD3B2, OLIG3,
NMUR2, RTP3, ABCA4, SERTM1, GAD2, PNLDC1, EPHB3, DDX53, GPT, TWIST1, CHRNB3, TMCO5A, XCL1, GABRA6, KCNRG, TCAF1, BSX, GNAT3, WSB1, TNFRSF6B, COPZ2, NAA11, TMEM52B, FAM153A, COXFA4L2,
ROPN1L, OR6C68, RSPH4A, TMPRSS9, MYPN, WNT16, ABCA8, LOC124906892, CSAG1, NDP, TNFRSF11B, GBP6, PRR20G, ZNF475, FAM240C, DEFB109B, C8orf90, TRIM75, PMIS2, SMIM36, DERPC, CCDC9B, HNF1A, ZAR1L, OVOL3,
NPIPB9, GOLGA6L4, CD48, IRF5, C1orf87, WDR38, DTHD1, PCDHA6, CAPN14, GDF10, MIP, LRRC71, OOSP1, SAA1, TACR2, S100G, RASAL3, C1QTNF9, SEMA3G, TBX4, SH3TC2, ACTL10, STAB1, CTAGE9, PCP2,
ERICH6B, WFDC8, TAF7L, CD248, MAB21L1, C2CD4B, PCDHGA3, MCCD1, ADORA3, BTNL2, GSTT2B, RSPH10B, KCNK9, AKR1B15, TMEM179B, MR1, LRTM2, CST5, PSMD6, TESPA1, DDB2, LMOD2, P2RY13, AKR7A3, MOS,
CSF1R, IRAK1BP1, DAOA, RAB6B, KCNA1, CCNA1, CNGB1, PDK4, NT5C1B, PRH2, CRHBP, VWA7, MS4A7, ISL2, PPP1R14C, PLA1A, FBXO47, KLK6, SLCO2B1, FGF1, GDPD3, LRRC24, NPC1L1, TSPAN32, OR13A1,
TMEM86B, GCM1, AQP1, ECM1, TBC1D26, PRAM1, CARNS1, MC5R, ACKR2, SLC7A4, AMER3, ALDH2, DAND5, ASCL1, ZP2, OXER1, ADRA1B, GNG7, NNMT, HSPB9, CLCNKA, IL10RA, SCGB1A1, GALNT16, BUD31,
ZNF417, TXNRD1, OSTC, LAMTOR2, TPCN2, BBC3, NMRK1, NPIPA6, MICAL1, VTCN1, CELA2A, NPR1, GNL3, PGAP3, TLCD3B, KHDRBS3, FBN2, EIF3E, GMPS, FBXO11, DDX11, FGFR4, CCDC22, EXT2, HPS1,
KIF5A, SV2A, NOP10, ATP5PD, AKAP8, MYL12B, ZNF160, EEIG2, DMXL1, NLRC4, DNAL4, PCNT, TOMM6, VAMP3, PTPRF, BLVRA, ISCA2, KHDC1, ENTPD7, PLA2G4A, ZNF669, PRIMPOL, SLC25A48, UBE2V2, ZNF354B,
SOX4, HDAC3, MFAP3L, LATS2, NTSR1, BTBD3, CDK17, F8A1, PYGM, METRNL

Decreased expression (121):
TMEM26, LRRC73, ASIC1, PRDM6, ZBTB26, FRMD4A, OGFOD1, F5, FMO3, CSTF2, PADI3, SLX1A, CD8B, AZIN2, KMO, APOB, CHL1, ZNF254, TDRD6, ZNF284, PPFIA2, ISM2, BICC1, WDR31, VIT,
CACNA1A, C6orf58, LRP1B, ARHGAP11B, SHCBP1L, TLR7, ZNF181, TRIM73, SLC9A2, GFI1B, MUC16, NBAS, NEDD9, DEUP1, ZNF510, P2RX1, CCDC92B, CIMAP1B, NPSR1, ANKRD42-DT, VMO1, DRD3, PRPSAP1, VILL, RNF112,
OPRM1, MINDY4, CALHM2, PHF20, MAP7D2, PITPNA, FOS, TSR1, CD86, GNMT, FRMD1, CFAP144, ZNF624, IRF2-DT, PDSS2, CBX7, PDS5A, CACNG8, EHMT2, PCNX2, HAGH, DCX, PTRH1, TMEFF2, HEMK2,
NCOA1, DEDD2, LETM1, QRICH2, PLEKHA2, DLGAP1, KATNA1, NPL, TNMD, ATG4A, F10, LAMTOR4, COMT, COP1, TUBA1C, EFCAB10, PRPF38B, CCND2, AMOTL2, GTF2H5, UCP2, TOX, CDK11B, FAM184B, KIF21B,
RPAP1, SEPTIN3, WDR19, IZUMO1, MPZL2, SNAP29, LGR4, HERC5, ATG4B, PDZD8, RPE, HECTD3, FREM1, ZNF433, PLD1, KCNIP1, PMPCA, CRLF3, RPUSD4, CLDN20, TKFC
